Organism: Homo sapiens
Source: Harmonizome dataset LINCS L1000 CMAP Signatures of Differentially Expressed Genes for Small Molecules
Set type: small molecule perturbation
Association: gene-small molecule associations by differential expression of gene following small molecule perturbation
Measurement: gene expression by L1000 assay

Increased expression (105):
- ST6GALNAC2 (ST6 N-acetylgalactosaminide alpha-2,6-sialyltransferase 2)
- AQP1 (aquaporin 1 (Colton blood group))
- AMIGO2 (adhesion molecule with Ig like domain 2)
- LDOC1 (LDOC1 regulator of NFKB signaling)
- GSTT1 (glutathione S-transferase theta 1)
- AIM2 (absent in melanoma 2)
- ENPP4 (ectonucleotide pyrophosphatase/phosphodiesterase 4)
- TP53TG1 (TP53 target 1)
- ASS1 (argininosuccinate synthase 1)
- TFAP2A (transcription factor AP-2 alpha)
- BDH2 (3-hydroxybutyrate dehydrogenase 2)
- EZR (ezrin)
- DSP (desmoplakin)
- AKR1C2 (aldo-keto reductase family 1 member C2)
- COMP (cartilage oligomeric matrix protein)
- KLF2 (KLF transcription factor 2)
- MAFF (MAF bZIP transcription factor F)
- CDKN1A (cyclin dependent kinase inhibitor 1A)
- AMDHD2 (amidohydrolase domain containing 2)
- PDGFA (platelet derived growth factor subunit A)
- KRT5 (keratin 5)
- GSN (gelsolin)
- FABP4 (fatty acid binding protein 4)
- ACKR3 (atypical chemokine receptor 3)
- ADIRF (adipogenesis regulatory factor)
- SIK1 (salt inducible kinase 1)
- BAX (BCL2 associated X, apoptosis regulator)
- 1060P11.3
- TFF1 (trefoil factor 1)
- DDT (D-dopachrome tautomerase)
- WDR13 (WD repeat domain 13)
- CD9 (CD9 molecule)
- HIGD2A (HIG1 hypoxia inducible domain family member 2A)
- MACROD1 (mono-ADP ribosylhydrolase 1)
- GRAMD2B (GRAM domain containing 2B)
- PCK2 (phosphoenolpyruvate carboxykinase 2, mitochondrial)
- HLA-C (major histocompatibility complex, class I, C)
- UGCG (UDP-glucose ceramide glucosyltransferase)
- PDLIM4 (PDZ and LIM domain 4)
- BBLN (bublin coiled coil protein)
- DMAC2L (distal membrane arm assembly component 2 like)
- ZNF423 (zinc finger protein 423)
- BCL2L1 (BCL2 like 1)
- CD55 (CD55 molecule (Cromer blood group))
- ITGB4 (integrin subunit beta 4)
- PPIC (peptidylprolyl isomerase C)
- H1-0 (H1.0 linker histone)
- SULF1 (sulfatase 1)
- ATF3 (activating transcription factor 3)
- HLA-B (major histocompatibility complex, class I, B)
- CMC4 (C-X9-C motif containing 4)
- GSTZ1 (glutathione S-transferase zeta 1)
- SERPINE1 (serpin family E member 1)
- SPRY1 (sprouty RTK signaling antagonist 1)
- POLD4 (DNA polymerase delta 4, accessory subunit)
- SULT1A1 (sulfotransferase family 1A member 1)
- IL6 (interleukin 6)
- MOK (MOK protein kinase)
- FHL1 (four and a half LIM domains 1)
- AKR1C3 (aldo-keto reductase family 1 member C3)
- BCL6 (BCL6 transcription repressor)
- IGFBP7 (insulin like growth factor binding protein 7)
- AKR1C1 (aldo-keto reductase family 1 member C1)
- KRT17 (keratin 17)
- AREG (amphiregulin)
- IRF9 (interferon regulatory factor 9)
- IFI27 (interferon alpha inducible protein 27)
- SAT1 (spermidine/spermine N1-acetyltransferase 1)
- SCGB1D2 (secretoglobin family 1D member 2)
- PDLIM1 (PDZ and LIM domain 1)
- KRT14 (keratin 14)
- RABAC1 (Rab acceptor 1)
- SRGN (serglycin)
- DUSP5 (dual specificity phosphatase 5)
- GAA (alpha glucosidase)
- CXCL12 (C-X-C motif chemokine ligand 12)
- IL1B (interleukin 1 beta)
- CD24 (CD24 molecule)
- BDH1 (3-hydroxybutyrate dehydrogenase 1)
- PGLS (6-phosphogluconolactonase)
- SFN (stratifin)
- CXCL8 (C-X-C motif chemokine ligand 8)
- AGR2 (anterior gradient 2, protein disulphide isomerase family member)
- SPAG7 (sperm associated antigen 7)
- TXNIP (thioredoxin interacting protein)
- PTGS2 (prostaglandin-endoperoxide synthase 2)
- CCN2 (cellular communication network factor 2)
- NFKBIA (NFKB inhibitor alpha)
- MEF2C (myocyte enhancer factor 2C)
- S100P (S100 calcium binding protein P)
- NEAT1 (nuclear paraspeckle assembly transcript 1)
- PCK1 (phosphoenolpyruvate carboxykinase 1)
- ACKR1 (atypical chemokine receptor 1 (Duffy blood group))
- ID1 (inhibitor of DNA binding 1)
- IRF7 (interferon regulatory factor 7)
- SERINC3 (serine incorporator 3)
- CCDC85B (coiled-coil domain containing 85B)
- KLF9 (KLF transcription factor 9)
- THBS2 (thrombospondin 2)
- GREM1 (gremlin 1, DAN family BMP antagonist)
- KRT8 (keratin 8)
- CCNE2 (cyclin E2)
- SCAND1 (SCAN domain containing 1)
- SDC4 (syndecan 4)
- IFITM1 (interferon induced transmembrane protein 1)

Decreased expression (86):
ACTN1 ANKRD10 ANP32A ARL6IP1 ASPM ASRGL1 AURKA BIRC5 BUB1 CCNA2 CCNB1 CCNB2 CCNF CDC20 CDC25B CDCA3 CDCA8 CDK1 CDKN3 CENPA CENPF CIT CKS2 CNN3 CST1
DEPDC1 DLGAP5 DNM1L EIF5 ELAVL1 EPB41L3 FOXM1 GALNT11 GTF2A2 H2AX H2BC12 H2BC12L HMGB2 HMMR HNRNPD HOXC6 HSPA14 HSPA1A KAZN KIF14 KIF20A KIF2C KIF4A KIF5B KLHDC10
KPNA2 LMNB2 LRIG1 LRRC59 LTF MKI67 MMP7 MTDH NAA15 NEK2 NOP56 PBK PDZK1IP1 PLK1 PRAME PRC1 PRKCA PSMD14 PSRC1 PSTPIP2 PTTG1 RUFY3 SCD SF1 SFPQ
SLC11A2 SOX11 SRP72 SYNCRIP TACC3 TOP2A TPX2 UBE2S USP14 YES1 YWHAB

Gene list: BRD-K59456551_l-glutamic acid, n-[4-[[(2,4-diamino-6-pteridinyl)methyl]methylamino]benzoyl]- [cas]_PC3_24.0_h_10.0_um
